Gene set: AB-66-IL06_0.01uM
Species: Homo sapiens
Database: Harmonizome dataset NIBR DRUG-seq U2OS MoA Box Gene Expression Profiles
Description: Dose=0.01uM, N-[2-[4-[[[2-[(Hydroxyamino)carbonyl]-4,6-dimethylphenyl](phenylmethyl)amino]sulfonyl]phenoxy]ethyl]-2-benzofurancarboxamide, Angiogenesis Inhibitors;MMP-13 (Collagenase 3) Inhibitors targeting MMP13 (Novartis, 9830392)
Link: https://pubchem.ncbi.nlm.nih.gov/compound/9830392
Set type: drug perturbation
Association: gene-drug perturbation associations by differential expression of gene following drug perturbation
Measurement: gene expression by RNA-seq

Increased expression (11):
- RPLP2 (ribosomal protein lateral stalk subunit P2)
- RBM3 (RNA binding motif protein 3)
- SF3B6 (splicing factor 3b subunit 6)
- PPDPF (pancreatic progenitor cell differentiation and proliferation factor)
- RRP7A (ribosomal RNA processing 7 homolog A)
- RPL31 (ribosomal protein L31)
- NME1 (NME/NM23 nucleoside diphosphate kinase 1)
- RRP9 (ribosomal RNA processing 9, U3 small nucleolar RNA binding protein)
- HSPA1A (heat shock protein family A (Hsp70) member 1A)
- CDC20 (cell division cycle 20)
- SPCS1 (signal peptidase complex subunit 1)

Decreased expression (8):
ERC1, RETREG3, LEPROT, ANKHD1-EIF4EBP3, SRSF5, ASPH, HLA-B, AP3S2
